Organism: Homo sapiens
Source: Enrichr library Disease Perturbations from GEO
Set type: genes differentially expressed in disease samples or models against controls
Resource: http://www.ncbi.nlm.nih.gov/geo/

Up-regulated or higher (309):
ABAT, ADD3, ADIPOR2, ADM, AHCYL1, AHSA1, AIDA, AK3, AKAP12, ALDH2, ALOX5AP, AMER2, ANKRD20A9P, ANP32B, APLP1, APOD, APP, ARC, ARHGEF25, ARHGEF3, ARLN, ASRGL1, ATF4, ATP1B1, ATP6V1B2,
ATP8B1, ATXN7L3, BAG3, BNIP3, BORCS7, BTBD8, C1orf198, C1QC, C2CD2, C3, CAMK2A, CARTPT, CBLN2, CCDC92, CEBPB, CERCAM, CHGA, CHKA, CHN1, CHORDC1, CLDND1, CLU, CMBL, COX4I1, COXFA4,
CPE, CRYAB, CST3, CYFIP1, DAAM2, DBNDD2, DCAF6, DCLK1, DDIT4, DDX17, DNAJA1, DNAJB1, DPYSL2, DYNLL1, EEF1A1P9, EEF1A2, EEF1B2, EEF2, EIF4A2, EIF4H, ENO2, EPB41L4A-AS1, EPDR1, ERMN, ERRFI1,
ETNPPL, FABP5, FAM107A, FAM13B, FAM217B, FKBP5, FLRT2, FNIP2, FOSB, FTH1, GABRB1, GABRG2, GAPDH, GCNA, GFAP, GJA1, GJB6, GLRX, GOT1, GPIHBP1, GPM6B, GSTM3, GYG1, H4C3, HAPLN4,
HERC2P9, HIF1A, HK1, HNRNPA1L2, HNRNPA3, HS3ST2, HSD17B12, HSP90AA1, HSP90AB1, HSPA1A, HSPA8, HSPB1, HSPH1, HTRA1, IGFBP3, INA, IRS2, ISCU, ITM2B, KAT2A, KCNS1, KCTD12, KIAA0930, KIAA1191, KLHL2,
KTN1, LAMB3, LAPTM5, LDHA, LDHB, LDOC1, LHPP, LINC00294, LINC00400, LINC00537, LINC00844, LOC100190986, LOC100288656, LOC100507620, LOC346887, LOC399491, LOC91548, LPL, LRP4, MALAT1, MAP1B, MAP4K4, MAP7D1, MBP, MEF2C,
MIR100HG, MOAP1, MOBP, MORF4L1, MT-ND2, MT-ND3, MT1E, MT1H, MT1HL1, MTCH1, MTLN, MTURN, MXI1, MYBPC1, NAP1L2, NBPF15, NCOA4, NDRG1, NDRG2, NDRG3, NEDD8, NEFH, NEFL, NEFM, NELL2,
NFKBIA, NISCH, NORAD, NPIPB5, NPTX1, NTRK2, NUDT11, OMG, PABPC3, PAPSS1, PAQR6, PARM1, PCDH9, PCP4, PDE4C, PDP1, PEBP1, PFKP, PGK1, PIK3R1, PIP4K2A, PKD1P1, PLEKHB1, PLEKHH1, PLP1,
PLPP3, PLSCR4, PMP2, PNMA1, PNPLA8, PPA1, PPM1K, PPP1R16B, PPP2CB, PRDX1, PRICKLE2, PRKAR2B, PRNP, PRXL2A, PSMA6, PSRC1, PTTG1IP, PVALB, RASSF2, RCAN2, RELL2, RGS2, RHOBTB3, RNF11, RPL17,
RPL23A, RPL24, RPL27, RPL34, RPL37A, RPL39, RPL4, RPL5, RPL6, RPL7, RPL9, RPS12, RPS21, RPS23, RPS25, RPS29, RPS8, RTN1, RYR3, S100A8, S100A9, S100B, SCG2, SCN1B, SCN4B,
SCRG1, SCRN1, SERINC1, SERINC3, SERPINA3, SESN1, SH3BGRL, SH3GL2, SHTN1, SLC12A5, SLC1A2, SLC24A2, SLC35E2B, SLC7A5, SLCO4A1, SMG1P5, SNHG6, SNHG8, SNRPN, SOD1, SORT1, SPARCL1, SPNS2, SPP1, SRP14,
STMN2, SYNPR, SYT2, TCEAL2, TMEM14A, TMEM178A, TMEM205, TMEM258, TMEM35A, TMT1A, TP53INP2, TPI1, TSC22D1, TSPYL4, TUBB2B, UBE2R2, UBR7, UCHL1, UGP2, UQCRH, USP32P2, USP54, VAMP1, VEGFA, VSNL1,
WASF3, WDR82, WIF1, YPEL3, YPEL5, YWHAE, YWHAH, ZCCHC24, ZSWIM6

Down-regulated or lower (291):
PNMA8B, CSPG5, PTGDS, MEST, DNTTIP2, BASP1, DSP, H3-3B, LASP1, ADAMTS1, STX1A, MT-ND4, OLFM1, CXXC5, HLA-G, SNCA, FADS1, IFITM1, SELENOW, CNDP1, MAGEH1, ELMO1, MAGED1, PFN2, GLUD1,
TM2D3, TMEM14C, F3, FBXL16, SLPI, TUBB4B, CXCL14, SLC6A1, SPCS1, TMA7, PPIA, CA11, CALM2, MT-CO2, PINK1, GPI, SYNGR3, EGR1, PI4KA, APCDD1, SHISAL1, MLLT11, MARCKS, MZT2A, FRMPD2B,
GABBR2, B2M, FSTL1, APBA2, C11orf96, HBB, RNASEK, RPL12, LINC01007, MLC1, MORF4, CAPNS1, FGF13, MT2A, HBA1, TUBA4A, AACS, BEX1, SNCG, ID1, CAMKK2, CAP2, DNM1, PTPRZ1, MSMO1,
TUBA1C, EFHD1, PSAP, DCN, CTSH, KLHDC3, SRI, COX6A1, TUBB2A, ZIC1, PI4KAP1, CD9, HLA-F, ARF3, HBG2, PTPRN, TUBA1A, TCEAL7, UBE2M, SELENOF, LOC728613, SYT4, TAGLN3, SEPTIN3, GNG3,
PEG3, ANXA5, CSRP1, HAX1, IFITM3, RTN4, COX6C, TXNIP, MT-ND6, RAPGEF4, MAPK3, CCK, SPARC, BDH2, SYT1, RNF44, PARK7, NEUROD6, USP11, IARS1, HLA-E, VAMP2, EIF3CL, SCN3B, VIM,
ACTG1, ATP5F1C, CAMK2N1, ASH2L, PLPPR4, TOP2B, LOC100288693, NNAT, YBX1, ATP1A2, GABARAPL2, PTN, ATP1B2, ZFP36, DHCR24, NRSN2, SNX10, SLC7A11, NAP1L5, LHFPL3, RPL8, NDUFS5, ATP6V0D1, OAT, RPSA,
CD63, WSB2, ZCCHC12, SERPINI1, TMSB4X, BLCAP, SSR4, TUBB3, RHBDD2, STXBP1, BEX3, ACTR1A, PLD3, DAD1, SLC39A10, DDX5, PCDHGA11, TUBA1B, RPH3A, HMGN1, SST, GPX4, IGFBP7, RPS26, TMBIM6,
LUZP6, CTSD, SCD, RAB13, YWHAQ, MT-ATP6, CPNE5, HLA-B, ATP1A3, TF, CRYM, HEY1, POLR2J, RAP1GAP2, PGRMC1, ATRAID, HLA-C, ARPC1A, ANKMY2, IER2, YWHAZ, MYL9, GOLGA8B, DGKZ, PDZD4,
PSMB6, FAU, MICAL2, RNF167, IFI6, CDK2AP1, H3P6, TTYH1, ATP2B1, OGN, TERF2IP, RPL41, ATP6V0A1, ARPP19, NDN, GPRASP1, CTXN1, KIF5C, TRIB2, UQCRC1, PPP2R1A, NSG2, NDUFA1, CBX6, NEAT1,
UBA52, ACO2, ISG15, CYP1B1, DBI, VBP1, LMO2, ATP6V1E1, GPM6A, CACNG3, GBA1LP, UQCR10, PTPA, RPS18, GABARAP, SMIM10L2B, ANAPC13, GOT2, ATP1B3, P4HTM, ACTB, RPS3, NCAN, SNCB, NRCAM,
MGP, RPL11, PSAT1, AMFR, SUMO2, RGS4, HPCA, BEX2, MLF2, STUM, MRFAP1, TUBB, HLA-A, BANF1, BSCL2, COX8A, SLC17A7, FXYD6, GRM3, TSPAN13, CHI3L1, PKIG, OR7E104P, TAGLN, RGMA,
HSBP1, MAST3, NDUFS3, NPTN, HLA-J, ACKR1, NPTXR, MRPL33, ARNT2, TCEAL4, SLC9A6, DUSP1, LY6H, AP2M1, TUBB4A, CAMLG

Set: schizophrenia DOID-5419 human GSE17612 sample 853
Study: GSE17612
